# Metabolic Pathways Genes Changed In Astrocytes Vs Neurons PMID17989291

Organism: Mus musculus
Source: Enrichr library HDSigDB Mouse 2021
Set type: gene signatures collected for Huntington's disease research
Resource: https://www.hdinhd.org/

Genes (52):
Aco1, Aco2, Aldoa, Aldoc, Bpgm, Csl, Dlst, Eno1b, Eno2, Gad1, Gls, Glud1, Glul, Got1, Got2, Gpd1, Gpd1l, Gpd2, Gys1, Hk1, Hk2, Idh3a, Idh3b, Idh3g, Ldhb,
Mdh1, Mdh2, Me1, Me2, Ogdh, Pfkl, Pfkm, Pfkp, Pgam1, Pgk1, Pgm1, Pgm2l1, Pgm5, Pkm, Pygb, Pygl, Pygm, Sdha, Sdhb, Sdhc, Sdhd, Slc25a12, Sucla2, Suclg1, Suclg2,
Tpi1, Ugp2

Study: PMID:17989291
